Organism: Homo sapiens
Source: Harmonizome dataset Carcinogenome Chemical Perturbation Carcinogenicity Signatures
Set type: small molecule perturbation
Association: gene-small molecule perturbation associations by differential expression of gene following small molecule perturbation
Measurement: gene expression by L1000 assay

Increased expression (19):
- LAGE3 (L antigen family member 3)
- SLC27A3 (solute carrier family 27 member 3)
- ADGRE5 (adhesion G protein-coupled receptor E5)
- ADO (2-aminoethanethiol dioxygenase)
- ALDOC (aldolase, fructose-bisphosphate C)
- HBB (hemoglobin subunit beta)
- HMOX1 (heme oxygenase 1)
- EGR1 (early growth response 1)
- INPP4B (inositol polyphosphate-4-phosphatase type II B)
- CARMIL1 (capping protein regulator and myosin 1 linker 1)
- GALE (UDP-galactose-4-epimerase)
- DNAJB2 (DnaJ heat shock protein family (Hsp40) member B2)
- FAM3A (FAM3 metabolism regulating signaling molecule A)
- BDH1 (3-hydroxybutyrate dehydrogenase 1)
- ZNF586 (zinc finger protein 586)
- HBA1 (hemoglobin subunit alpha 1)
- HERC6 (HECT and RLD domain containing E3 ubiquitin protein ligase family member 6)
- HMGA2 (high mobility group AT-hook 2)
- SLC10A3 (solute carrier family 10 member 3)

Decreased expression (20):
- PCNA (proliferating cell nuclear antigen)
- MAPK13 (mitogen-activated protein kinase 13)
- TCEA2 (transcription elongation factor A2)
- CCNB1 (cyclin B1)
- TUBB6 (tubulin beta 6 class V)
- PGAM4 (phosphoglycerate mutase family member 4)
- TXNRD1 (thioredoxin reductase 1)
- BASP1 (brain abundant membrane attached signal protein 1)
- DNTTIP2 (deoxynucleotidyltransferase terminal interacting protein 2)
- GINS1 (GINS complex subunit 1)
- FKBP1C (FKBP prolyl isomerase family member 1C)
- SNRPB (small nuclear ribonucleoprotein polypeptides B and B1)
- PANK2 (pantothenate kinase 2)
- PSG7 (pregnancy specific beta-1-glycoprotein 7)
- HHEX (hematopoietically expressed homeobox)
- GCLM (glutamate-cysteine ligase modifier subunit)
- CDS2 (CDP-diacylglycerol synthase 2)
- ANXA2 (annexin A2)
- ABCA3 (ATP binding cassette subfamily A member 3)
- KIF11 (kinesin family member 11)

Set: CRCGN016_MCF10A.TP53.M_24H:D13
2,4,5-trichlorophenoxyacetic acid 100.97 um perturbation at 24 h in MCF10A.TP53.M (Carcinogenome)
